Set: CPC006 SW948 6H-parthenolide-10.0
Species: Homo sapiens
Database: Enrichr library LINCS L1000 Chem Pert
Set type: genes differentially expressed after treatment with a drug or compound
Resource: https://clue.io/

Up-regulated or higher (128):
REEP5 CCHCR1 C11orf71 PTPN21 SPACA9 CEP131 GNRHR BCLAF1 CAPN11 MELK APOE BTN3A3 ASRGL1 VIPAS39 CDHR1 NPBWR2 RFC2 ANXA2P1 ASB4 C5 OGT ANKRD12 CARMIL1 CDC40 CHIT1
ETV2 ATG9A XYLB CEP135 PKP3 CALM3 NUP93 CAPZA2 AASS LAP3 FBLN2 NREP CD84 ATP6V1E1 GPX2 ETHE1 CAT ESR1 ERAP1 NCK1 ARHGAP28 DNAI2 DYNC1LI1 OTOF ITIH3
SYNGR3 ERLIN1 KLHL21 XK GABRG2 SLC52A1 P4HTM CALU AURKA DMAC2 UTP14A LST1 SASH3 BBS4 DNASE1L1 APIP CD81 BAZ2A CCND1 PTK2B APEH CREB3L1 EP300 DICER1 FAM234B
SZRD1 EPS8 HSP90B1 BAP1 LYRM1 HLTF PSMA7 HNRNPH2 MVB12B LOX STIMATE PRCP SPICE1 DBH HTR3A GAS2 ASXL2 CTBP1 BABAM2 SNHG20 TRIM13 PMP22 TLCD3A SLC35A1 ADCYAP1
AKAP8L PIP4K2C RBMX KIRREL1 ARHGEF3 SH3BP5 EBAG9 TCERG1 CHMP1B HEBP1 G6PC2 NOX4 ADH5 CCR3 HLF MSX1 INHBE FUS LOXL1 EPB41L2 EPS8L1 AZGP1P1 DMAC2L CEP97 CCDC59
CLN3 HUS1 UBQLN2

Down-regulated or lower (129):
BCR, ERG28, CCDC33, ERVMER34-1, CASP3, SPAG7, ARHGEF18, EYA2, ATXN10, DNAH6, DDX3X, HESX1, CPSF7, ACAA1, CIB2, TACC2, ADRB3, ALDH4A1, SMNDC1, MAPKAPK2, EXTL1, ACKR4, PRDM16, GBX1, ASPH,
LPGAT1, FBN1, CHKA, CACNB1, DOCK2, CDKN2D, ASAP3, AUP1, NRG1, AGPAT1, CAV1, ARSD, RECK, AKT1, HSPA1A, NPAT, COPS7B, CCL5, PHKB, ARID5B, AKTIP, ACTL7A, RXYLT1, ALX3, HFE,
BCL7A, HAUS6, CAPN9, AQP1, HNRNPL, NALF2, OXA1L, IER3, IGFBP1, CORIN, EPHX2, CALM1, FAM162A, TAX1BP1, CDH11, SYTL2, KLK13, FFAR2, IDH2, ADCY2, ETF1, EID1, ADSL, ACTB, SKIC2,
ASMT, HOOK1, ATP6V0A2, RUVBL1, EMC7, COPB2, CSGALNACT2, ENSA, AKR1C1, DOCK9, GUSBP11, CD209, ARHGAP35, DHX38, CERS4, KIAA0509, COPS8, LEPR, XBP1, IQGAP1, GINS1, CD164, PANK3, IL1R1, GTF3A,
ABCF3, ATP6V0C, BLNK, CNTNAP1, BLOC1S1, TRPM3, CHMP6, CCNC, CAST, GGA2, HOXB8, TBC1D13, NUS1P3, DPT, NUMA1, IPO7, GUF1, COMT, CYP3A4, CD300A, BZW1, ZMYM2, ANXA11, FGF14, CD36,
ARPP19, CD3E, JADE2, GPD2
